# CPC006 SW948 6H-sirolimus-10.0

Organism: Homo sapiens
Source: Enrichr library LINCS L1000 Chem Pert
Set type: genes differentially expressed after treatment with a drug or compound
Resource: https://clue.io/

Up-regulated or higher (70):
AASS, ADCY2, ADH5, AKAP13, APEH, APOE, ARHGAP28, ARHGEF7, ARID3B, ASB4, ASGR1, ASMT, ASRGL1, ATOH1, ATP6V0E1, BABAM2, BAZ2A, BNC2, C5, CALM1, CAPNS1, CBLL1, CCKBR, CCL25, CDHR1,
CEP97, CLEC4A, CREB1, CT62, CUL5, DHRS12, DICER1, DNAJB4, DNAJC4, DNASE2, DPF2, EDA, ERLIN1, FAM184A, FN1, GABRA4, GCAT, HEBP1, HLTF, HSPA13, INVS, ITGB3, JAG1, KCNK7, KPNA6,
LOXL1, MIR9-1HG, MISP, NPBWR2, NR2F6, PAGR1, PMPCA, PNLIPRP2, POLD4, PRKAG2, PTK2B, PTPRA, RARB, RNF34, SNCA, ST3GAL6, SYNGR3, TCERG1, TFDP1, TUBB6

Down-regulated or lower (35):
ATXN2L, ZYX, PTPRK, LOC220594, KNOP1, ZSCAN12, KIR3DL1, RETREG2, TAF4, CNPPD1, TERF2IP, ERBB3, CPSF7, CALU, KDM6A, ZNHIT2, TGM1, ITGB4, SOX4, ANO10, ZNF79, ZZEF1, DNAJC1, IFT81, GRK6,
RFPL2, SRC, CNOT4, ATP5MJ, DDX19A, ZSCAN16, ZNHIT6, NPHS1, ASPH, IDH2
